Set: CPC004 VCAP 6H-verteporfin-10.0
Species: Homo sapiens
Database: Enrichr library LINCS L1000 Chem Pert
Set type: genes differentially expressed after treatment with a drug or compound
Resource: https://clue.io/

Up-regulated or higher (27):
IPO9 CDK6 HADHB GULP1 DBP GATA3 MACF1 HEBP1 NCK2 TAF1A CASP6 CEP104 HLTF PLS1 INSL6 CAPNS1 ERAP1 CCDC144A RAD50 CYP1A1 CALM1 TGFB3 IFT81 AZI2 IFNA2
HRH3 CASP10

Down-regulated or lower (16):
- BEX4 (brain expressed X-linked 4)
- ENPP1 (ectonucleotide pyrophosphatase/phosphodiesterase 1)
- COPS8 (COP9 signalosome subunit 8)
- KSR1 (kinase suppressor of ras 1)
- BHMT2 (betaine--homocysteine S-methyltransferase 2)
- TBC1D1 (TBC1 domain family member 1)
- BTD (biotinidase)
- IGFBP1 (insulin like growth factor binding protein 1)
- CILP (cartilage intermediate layer protein)
- CDC14B (cell division cycle 14B)
- ATP2B2 (ATPase plasma membrane Ca2+ transporting 2)
- KRTAP9-9 (keratin associated protein 9-9)
- APMAP (adipocyte plasma membrane associated protein)
- NPAS2 (neuronal PAS domain protein 2)
- DPT (dermatopontin)
- AIMP1 (aminoacyl tRNA synthetase complex interacting multifunctional protein 1)
